MBD3 KD MOUSE GSE31008 CREEDSID GENE 1325 UP
Mus musculus (genes given as human orthologs), ChEA3 benchmark signatures

Content: genes that go up after a single transcription factor is knocked out, knocked down or overexpressed (GEO study)

Genes (283):
AADAC, AARD, ACADL, ACOX1, ACSS3, ACTN2, ADAMTS7, ADAP2, ADGRF3, ADGRG1, ADSS1, AFAP1L1, AFAP1L2, AIF1L, AK3, ALDH1L1, AMN, APBA2, APOD, ARHGAP22, ARHGAP25, ARHGDIG, ARHGEF5, ARL6IP5, ASPHD2,
ASPRV1, ATP1A4, ATP6V1C2, ATXN7L3, BACH1, BATF3, BAZ1A, BAZ2B, BBX, BHLHE23, C5AR1, CALML4, CAMK2N2, CARD10, CBLC, CCNJL, CD276, CD74, CD79B, CD83, CDCP2, CHD3, CHMP4B, CHRD, CIDEA,
CLDN6, CLDN7, CMKLR1, CMTM3, CMTM8, CNIH2, COL17A1, COL7A1, CORO1A, CPEB1, CPLX1, CRACR2B, CRB3, CRIP1, CTDSPL, CXCL16, DBT, DDX43, DEK, DGKK, DLGAP3, DMRTA1, DRC8, DUSP4, EEF1A2,
EFEMP1, EGR4, EIF4EBP2, ELOVL4, ELOVL7, EMID1, EOMES, FADS3, FAM131B, FAM171A2, FAM199X, FARP1, FCER1G, FGF18, FHL1, FHOD3, FNDC5, FOSL1, FOXJ1, FRMPD1, FTX, FUS, GALNT1, GALNT12, GARIN3,
GAS6, GBP4, GCLC, GIPC2, GPR143, GPR83, GPRC5A, GPX2, GRAP, GREB1, GREB1L, GREM1, GSG1L, GSN, GTPBP4, H1-5, HDGFL1, HEBP1, HHATL, HIP1R, HMGN3, HRG, HRH1, HSBP1L1, HSPA1L,
HSPB2, HTRA1, IER3, IKBKE, INHBE, INPPL1, IRF2BPL, JPH3, KAT6A, KCNJ12, KCNK6, KERA, KIF1A, KIFC1, KLHDC7B, KRT19, KRT79, KRTDAP, LAD1, LALBA, LAMC2, LAPTM5, LCP1, LGALS7, LGI2,
LMNB1, LPGAT1, LRRC75B, LY6H, LYPD6B, MAL2, MARVELD2, MCEMP1, MED21, MEIS3, MIDEAS, MLKL, MOB3C, MOGAT2, MPPED1, MPPED2, MUC13, MYBPC3, MYL2, MYO18A, NACAD, NAPSA, NCF2, NCOA6, NEURL1B,
NFE2, NLRC3, NR0B2, NR1I3, NRP2, OASL, OTX2, PADI3, PADI4, PARM1, PCNX2, PDE6H, PEG10, PERP, PGLYRP1, PHF19, PLA2G7, PLEKHG4, PLIN2, PLK5, PLXDC1, PMEL, PPFIA4, PPP2R2C, PROX2,
PRSS27, PTGDS, PTGER2, PTGES, RAB6B, RAC2, RAP1GAP2, RBM3, RBP1, REEP1, RETREG1, RIMKLA, RIPK3, RLN1, RNASE4, RNF135, RNF6, ROCK1, RPS6KL1, RRP1, RTN1, RUFY2, RUNDC3A, S100A1, S100A14,
S100A6, SAA2, SBSN, SCRN1, SCT, SDCBP2, SEPTIN8, SERP2, SFN, SLC12A5, SLC25A48, SLC26A9, SLC27A3, SLC30A2, SLC30A3, SLC38A5, SLC43A3, SLC7A6, SLCO3A1, SMIM22, SNX25, SP4, SPNS3, SPOP, ST8SIA5,
ST8SIA6, STARD10, STARD8, STING1, TEAD4, TGFA, TGFB1, THY1, TIMP2, TLX3, TM6SF1, TMEM59L, TMEM9B, TMT1B, TNFRSF13C, TNKS2, TNNC2, TRH, TRIB1, TTC39A, TTC9B, UBASH3B, UBE2O, VEZF1, VILL,
VSTM2L, VSTM5, WDFY4, WFDC2, WNT3A, XAF1, ZBTB10, ZFPM1
